Organism: Mus musculus (genes given as human orthologs)
Source: Harmonizome dataset RummaGEO Gene Perturbation Signatures
Set type: gene perturbation
Association: gene-gene perturbation associations by differential expression of genes across RNA-seq samples from NCBI GEO
Measurement: gene expression by RNA-seq

Increased expression (778):
DUSP1, DIRAS1, PRDM6, PDGFRB, KLF9, AKT1S1, BHLHA9, POLR1D, TBXA2R, SNTA1, RPL34, TAX1BP3, ROCK2, SYDE1, VNN1, EI24, TXNDC17, OTUD3, IL7, MTHFSD, MAP1LC3B, CELF5, ARHGAP23, TRIM32, SLC5A8,
MAB21L3, MEA1, ZNF280C, QTRT1, COL5A2, ICMT, GPR161, TULP3, ADM, RGS12, TRIM7, ADGRG2, PACSIN3, KCNJ4, SIGMAR1, KIDINS220, CCNG1, PAX9, NDUFB6, GHRL, COL6A3, CHMP2B, FZD5, C6orf141, NECTIN1,
TMTC3, FBXL6, SARS1, PDE5A, NPR2, IPPK, COL27A1, THSD7A, PLPP1, PCOLCE, NIPAL1, EDC4, ABCA4, MN1, PBXIP1, BAHCC1, EIF2B3, RPRM, ZSWIM8, LAMA4, ADAMTS16, MPI, NDN, ATG2B, ABCA5,
MARK3, LGALSL, LENG1, VSIG4, PDLIM1, PGRMC2, COMMD9, CC2D1A, FUCA1, NGFR, CALHM2, STON1, PCDH12, CCDC3, LUZP1, JUP, ARL3, TACR1, AFF4, ATP6V1D, LAMA5, MUL1, TGFB2, BMAL1, RPL21,
RPS6, ARHGAP1, CDKL1, DDX46, PLCB3, WNK1, CCNH, PIGO, PRNP, WDR12, PARVA, DOCK5, ANGPT2, SLC1A6, ARSA, S100A5, DSTN, EXOC2, CACHD1, PRRX1, UBTD2, RARG, FMO3, RPLP0, ADGRF5,
FGF13, RASSF1, GPX3, RPL26, CORO6, OGFOD1, CFAP157, LPAR1, AMOTL1, CNOT12, DTNA, MAP4K5, ZFC3H1, TTLL11, FADS6, COL4A1, KAZN, ZNF365, CLPP, CALD1, CYYR1, ASCL4, ARHGAP29, TENT5B, FKBP5,
SHROOM3, EFNB2, RRAGA, GALNT18, MYO1H, PHC2, UNC13B, RPS23, SERINC3, CNNM2, PLXDC2, SIRT2, NTN4, SMOC2, INSM1, MTERF2, LMTK2, RABGAP1, MYORG, PCDH9, PPP1R13L, AVPR1A, BCL2L1, NARS1, ARMC6,
SURF2, ZNF32, URB1, DGKA, KLHL6, TEAD4, TOGARAM1, PPL, HEATR5B, RNH1, POLR2H, COL11A1, MYOCD, OLFM2, RAC3, ABHD5, RMND5A, EFNB1, PEX13, AGTPBP1, SPTAN1, AEN, IGSF9B, DNAAF6, KIF1C,
COL4A2, KCNK4, LHX1, MAP7D2, TNFAIP1, PTP4A3, HOXC6, SPRY4, CCN2, ARHGEF28, PIERCE1, SIPA1L3, CPPED1, NT5C, VGLL3, GLIPR2, KCNJ12, FOXC2, VEGFD, FABP4, SCEL, RHOJ, CGRRF1, GALNT1, CCDC124,
SLC39A6, GLRX3, BDNF, TEX264, MOB3A, HIC1, PLEKHA7, CYB5D1, ATP1B1, EVA1C, GNG11, KLHDC7A, PODNL1, SIDT2, SOCS2, RPL23, SESN2, EPHX2, P3H4, VSIG10L, MAST4, NCAM1, NIPAL4, IGF2, PTGIS,
TRPC6, CREB3, PMAIP1, MTNR1B, ABL2, RGS5, COL15A1, PTDSS1, PRSS23, OTUB1, SFTPC, DPP9, LRRC42, GRB7, SELENOM, NOX4, TMEM185A, FAM220A, GJA3, PPM1D, PDRG1, NKX2-8, POLK, FHIP1A, TMEM126A,
HOXA1, SVOP, CDKN1A, APBB2, SMAD9, ADGRL4, SHISA2, GALR2, RABEPK, FERMT2, PMEPA1, ITGA10, DAP, BMP8A, ZNF507, ACAD11, SUOX, LRRK1, SGTA, GOT2, TIMM8B, PARM1, CRIP2, COL2A1, DOHH,
SLC4A4, MINDY3, C22orf23, ILK, RPL23A, GPC4, CRYAB, CCDC137, FDX1, PPM1L, SRPX2, RAI2, S100A3, ADAMTS12, CA12, HOXC13, POP5, COX6A2, ZNF622, MUS81, DDIT4L, GSN, ARL15, HTRA3, DENND4C,
ARHGAP35, PPP1R10, RAPGEF4, LZTR1, SPRY1, DEF6, NF2, EDN1, TJAP1, RPS13, B3GALNT2, CRY1, LONP2, CDH2, DDB1, ANKRD35, TNFRSF10B, APC, COL8A1, COG4, ZNF462, DCXR, KTN1, MAML2, GDAP2,
UFSP1, PRKAB2, PCDH1, CSNK1G1, NOTCH4, AGA, SLC4A8, PRKCG, ANAPC16, GOLM1, PPP1R37, SLC4A2, LAYN, CRIM1, INSC, C11orf86, PTPN14, CDO1, SH3KBP1, KCNJ15, FRMD8, ACY1, AOC2, FADS3, MAP2,
LAMB1, FBXO25, LIMS2, DRG2, ANO3, SDCBP2, HRCT1, MMP15, ARHGEF26, H1-2, LOXL3, CHFR, NUAK1, KTI12, NHERF2, PHLDB2, COL4A5, TOM1L2, PPM1F, RAB21, NHEJ1, LATS2, SCAND1, MERTK, MYO1C,
CFAP36, SNX7, BEX2, CYP26B1, SLC49A4, ABHD14A, TTC23, TSC22D3, ETFDH, ANKRD29, PRKAG1, HACD1, IBSP, DBI, DZIP1L, SH2B1, DLC1, ANXA1, JAG2, SYDE2, MRPS11, TCN2, WIZ, TTC39B, H2AC4,
INPP5K, CRISPLD2, INF2, PTK7, ANXA2, JAM2, ITGB1BP1, MYO1D, NOP14, CCDC47, BGN, P4HA3, KLHL18, PDSS2, SMAD7, AK1, RSU1, PRKG1, NEDD9, DUSP15, TXNDC15, TPST2, PHOSPHO2, MARVELD1, PLCD1,
SPHK1, TMEM200C, PMM1, ROR1, GNA11, EXOC3L1, PLIN2, RXYLT1, LVRN, DLG3, TOM1L1, WWC1, RAB15, CEP19, RRP8, KCTD11, S100A10, LYNX1, XIRP1, WHRN, NYAP1, FGD5, OMD, FAABTP, PLEKHG3,
GNG8, ARSJ, MOSPD1, SH3RF3, CEBPG, GPRC5B, RAB22A, MICALL1, NECTIN3, PRKD1, SPATS2L, ERCC5, HIGD2A, RNF185, PRR18, NICN1, CLDN12, HDAC7, PER1, SEC14L5, AJUBA, STAM, INKA2, PCOLCE2, EDA2R,
EEF2, PEG10, MLF2, ASPN, PARP3, EMCN, CDC42BPB, CDH5, PDLIM5, LOXL4, SNRPN, KIF1A, ADRB2, LARP1B, GPT2, GTF3C1, CD80, ID3, HMGN3, BLOC1S2, CCDC71, MCAM, WDR4, FLRT2, ACAA1,
ADA, RECK, RPL17, MPRIP, LRRIQ1, TANC1, MTX1, RPL10, EID2, PON2, TTLL1, IKBIP, PALM2AKAP2, AQP1, EPN2, RAB34, KCTD17, KIAA0040, KLHL4, SVEP1, HEBP2, EVC2, IL6ST, NOP53, APOD,
SKIC8, NBL1, VAX2, ADCYAP1R1, GRIA3, TMEM150A, FAH, BCAR1, ADH5, FST, SMAD6, AARS2, NAALAD2, HSPA2, S100A11, IGSF11, CYSTM1, KAZALD1, NOTCH3, F2R, VAMP5, OTUD7B, ESPN, ATOH8, TRIM3,
BICD2, SNX33, SLC25A42, IFFO2, SOCS4, EHD3, F13A1, CFAP68, PGF, CDC42BPG, DCAF6, EBF1, FBLN2, MAP3K6, RPS24, SPP1, CAPZB, SCN1B, MRPS7, POGLUT1, EFEMP2, MRTFA, CPT1C, PPP1R14B, GLI2,
ADCY8, LIMCH1, AKAP12, GDF6, MYADM, WASHC2C, C11orf91, SOX10, SERPINE1, GATA6, SLC33A2, MED17, EFS, PHGDH, ANGPT4, GHDC, MRAP, PEAR1, ESRP2, GPC6, AXL, DPYSL3, SLC35E3, CADM4, AKIRIN2,
AMOTL2, MGP, ADAM9, ADAM19, ZNF697, SLC61A1, AEBP1, TNFSF18, GPX8, ATP6V1G1, TNPO2, JAM3, TNFRSF12A, EXTL3, MDM2, ABLIM3, PAPPA2, TIAM2, KLF13, H3C13, HDAC4, TEAD1, TINAGL1, TCAF1, MAIP1,
LIMK2, CERS4, THYN1, SLC19A2, CNNM1, ZMAT3, PRPSAP1, CNPY4, XPA, ARHGEF18, NTAN1, NUDT22, PAWR, NOG, ANXA5, CNKSR3, DDR1, FEZ2, GLDN, ITGAV, DLG1, RPP25L, MFSD8, RPL6, SLC25A48,
WDR35, FAM180A, UCN, SORBS2, GCKR, ADRA2A, PDCL3, RGS3, ADAMTS1, TOP1, ECE1, MXRA8, CGREF1, EHD2, MYH11, TCEAL8, GNAS, HSPBAP1, NAPA, EMC4, SULT1A1, RET, SNTG1, CYTH3, WASL,
CREBL2, PHLDA3, KCTD10, CSF1, LRRN3, RND3, UNC119B, HACD2, KRT7, MMRN2, TRPM5, ARHGEF5, LDHB, FOXG1, VPS36, FOXS1, CCDC92, PLEKHF1, LAMC1, SGCE, MASP1, WWC2, B4GALT1, EHBP1, KPNA6,
RNF169, WNT11, RIPK3, LRRC3, COL10A1, CAV1, CACNG1, ATP9A, SLC45A3, SLC5A3, ME3, FRMD4B, RPS27L, HOXC11, HTR2B, PNPLA6, SYTL1, MXD4, CDH13, ZNHIT6, ZNF354A, ADCY6, LAMC2, LAP3, C1QA,
TSPAN9, MYO6, RPL13A, POSTN, SLC35D1, PALM3, FKBP1A, MICAL3, RBM28, WDR81, HARBI1, REXO2, SH3RF1, TMEM38A, PM20D1, FLT1, STK39, RYK, MIGA2, KCNK6, CRKL, GTF2H1, MRPL22, LAPTM4B, ADAM12,
H3C1, CHD3, GNG10

Decreased expression (376):
A1CF, ABCD1, ABCG1, ABI3, ACLY, ACTG1, ACTL6A, ADGRL1, AFG3L2, AGL, AGPS, AHR, AHRR, ALDH1L1, ALDH2, ALDOC, ALOX5AP, ANKRD28, ANXA11, ANXA7, ANXA9, AP1G2, AP4M1, APBB1IP, ARAP3,
ARHGAP10, ARHGAP32, ARHGAP9, ARHGEF1, ARHGEF10L, ARL6IP1, ARPC3, ARRB1, ASAH2, ATF3, ATP13A2, ATP2B1, AUP1, BATF3, BAZ1B, BBOF1, BIN2, BLNK, BLTP3A, BTBD8, BTK, C1orf54, C1RL, CADPS, CAND2,
CAPN5, CAPN7, CASD1, CATIP, CBR3, CCDC88A, CCNI, CD244, CD300C, CD36, CD4, CDHR3, CDR2L, CDS2, CEACAM16, CELF2, CEMIP2, CFAP97, CGAS, CLEC7A, CLIC1, CLMP, CMPK1, CMTM6, CORO2A,
COX15, CPAP, CREB1, CREG1, CRELD1, CRELD2, CRLF2, CRY2, CSF2, CSGALNACT2, CTDSPL2, CUL9, CXCL13, CYFIP2, CYP1B1, CYTH4, CZIB, DAZAP2, DCK, DDX39B, DDX5, DEGS2, DENND10, DENND4B, DHDH,
DIO3, DIPK1A, DOCK11, DOCK2, DOCK8, DOP1B, DPT, DUSP4, DZIP3, EDNRB, EEA1, EFEMP1, EHMT1, ELP3, EME1, EPHX4, EPM2A, ESYT1, ESYT3, ETFRF1, EVI2A, EVI2B, EVL, EXOSC10, FAM3C,
FAR1, FBLN1, FCHO1, FCRL2, FER, FES, FIGNL2, FKBP2, FNBP1, FTL, FUBP1, FZD3, GABARAPL1, GALNS, GALNT2, GAS1, GAS2, GAS2L3, GDI2, GGT5, GGTA1, GJA1, GM2A, GPC1, GPCPD1,
GPR153, GPR26, GPR27, GPRASP2, GRB2, GREM1, GSTT1, GTF3C2, GUCA2B, GZMB, HIC2, HJURP, HLTF, HMGCR, HNRNPA1, HNRNPA2B1, HNRNPA3, HNRNPAB, HNRNPD, HNRNPDL, HNRNPM, HPF1, HPRT1, HSP90B1, HTATIP2,
IFRD2, IGDCC4, IGSF10, IKBKG, INCA1, INCENP, IRF8, ITGB2, ITGB7, IVD, KBTBD13, KCND1, KCTD13, KHDRBS1, KIF21A, KIF21B, KPNA1, LANCL2, LDB1, LHFPL2, LIPA, LITAF, LMO2, LONRF1, LSM3,
MACIR, MACO1, MACROH2A1, MAPK3, MAPK9, MBTD1, MCTP1, ME1, MECR, MED16, MEX3B, MICU2, MIP, MMP12, MSI1, MTF2, MYEF2, NAB2, NADK2, NAPG, NAV1, NBEAL2, NCOR2, NDUFS5, NFE2,
NHS, NIN, NODAL, NOL4L, NQO1, NR1D2, NR3C1, NSG1, NT5DC1, OCIAD2, OGA, OIT3, OSGIN1, P2RX7, PANX1, PDE4D, PDE7B, PDE8B, PDGFB, PDLIM4, PDZD8, PER2, PF4, PFKFB4, PGBD5,
PGD, PHYHIPL, PIGA, PIK3CD, PIR, PKN3, PKP4, PLCB2, PLCG2, PLD4, PLEKHA5, PLTP, POR, PPHLN1, PPP1R3B, PPP3CC, PRKAR2B, PSD4, PSMG4, PTBP2, PTGR3, PTPN1, PTPN7, PTPRS, RAB5C,
RAB8B, RAD9B, RALGPS1, RAMP3, RASGRP4, RASL10B, RBM3, RDH8, RHOBTB1, RMI2, RNF128, RNF13, RNF141, RNF207, RNGTT, RPL11, RTF1, S1PR1, S1PR2, SAP130, SAXO6, SCAF11, SDF2L1, SEL1L3, SELPLG,
SF1, SFRP4, SH2D3C, SHC2, SIN3A, SIPA1, SLC10A3, SLC16A6, SLC16A9, SLC23A2, SLC25A28, SLC2A9, SLC30A1, SLC36A3, SLC38A1, SLC38A8, SMARCC1, SMARCC2, SMC5, SMCHD1, SNRNP27, SNTB2, SOD1, SOX15, SPECC1,
SREBF2, SRRM1, SRSF1, SRSF2, SRXN1, SSPN, STAC2, SUZ12, TAFA2, TALDO1, TANC2, TBC1D9, TBCE, TEAD2, THRAP3, TIA1, TINF2, TMC1, TMEM63C, TMX4, TRA2B, TRAM1, TRAPPC6B, TRAPPC9, TRIM6,
TSG101, TSHZ1, TSPAN11, TUBB, TUBB2A, TUBB3, TUBB4B, TUBGCP4, TXNRD1, TYROBP, UBE2QL1, UBTF, UGDH, UNC5A, USH2A, USP13, VCP, VPS8, WDR41, WNT4, XIAP, XPO4, ZC3H6, ZNF516, ZRANB2,
ZWINT

Gene list: GSE167886_3_v_1_chd7_mouse
adipo strain c57bl/6 bone marrow mesenchymal stem cells age 4 weeks old induction wt vs adipo strain c57bl/6 bone marrow mesenchymal stem cells age 4 weeks old induction chd7 ko (RummaGEO, )
Study: GSE167886
Link: https://rummageo.com/term-search?q=GSE167886
